# Amoxapine-313 mg/kg in CMC-Rat-Liver-3d

Organism: Rattus norvegicus
Source: Enrichr library DrugMatrix
Set type: genes differentially expressed in rat or human cells and tissues after a compound
Resource: https://ntp.niehs.nih.gov/drugmatrix/

Up-regulated or higher (325):
Nqo1, Rps15, Grhpr, Mrpl17, Sar1b, Lamp1, Kgd4, Tbca, Ssr3, Tmed2, Pop5, Mtx2, Qsox1, Txn1, Cox19, Ace, Atp5f1c, Emc3, Map2k5, Gsta2, Pdcd6ip, Chrac1, Gclc, Tbce, Mpc1,
As3mt, Acaa2, Timm10b, Csnk1d, Decr1, Psma2, Zfp36l1, Cox14, Gemin6, Hadhb, UGT1A6, Nipsnap3a, Olr1, Slc40a1, Txndc12, Rbp1, Tmem208, Kdelr2, Pah, Sec11c, Reep6, Acsl3, Acp3, Sod2, Selenow,
Degs1, Tmem218, Ppcs, Serpina3c, Tsku, Tmem11, Cnn3, Psma5, Cct2, Manf, Timm23, Msrb1, Cyb5a, Cyp2c6, Masp2, Polr2f, Ubqln1, Psmb2, Uqcrh, Yrdc, Rpsa, Smpdl3a, Cnih4, Cyp3a23-3a1, Gk,
Rps17, Fmo5, Otc, C18h18orf32, Cenpi, Rps6, S100a16, C1galt1c1, Cisd1, Gstt3, Ugp2, Ndufb11, Rpl10a, Tmem97, Pabir1, Ndufa5, Apcs, Rpl13a, Rpl12, Ciao2a, Sec23b, Erlin1, Aldh6a1, Acsm2, Eif5,
Tacr1, Ubl3, Hprt1, Polg2, Chordc1, Prdx1, Pcbp1, Zfyve21, Ahcy, Cd99l2, Btf3l4, Fth1, Cdh1, Tmem126a, Bzw1, Btf3, Nupr1, C5l1, Pgm2, Glyatl2, Clic2, Cth, Babam2, Rab17, Cdc42,
Gstp1, Sdf2l1, Tmem14c, Ces1e, Gtf2h5, Atp5mf, Pdcd6, Mrpl53, Eif3h, Cox7b, Washc3, Snrnp27, Uxt, Eif2s2, Cyp3a18, Bcap31, Rbis, Tm9sf2, Bola1, Hrg, Cyp2e1, Memo1, Snrpel1, Serpina10, G0s2,
Hikeshi, Dpyd, Timcc, Bet1, Glod4, Wfdc2, Cd302, Gnpnat1, Clu, Commd5, Rnls, Tmt1a, Rcl1, Npm1, Mrpl14, Ivd, Aadac, Pdia4, Ephx1, Rpl10, Mrpl9, Creld2, Rps8, Gch1, Nptxr,
Cyp8b1, Grpel1, Rps10, Gclm, Lage3, Chpt1, Slc29a1, Dph3, Ran, Mrps23, Churc1, Il1rap, Orm1, Nudt7, Hp, Rpl39, Ddc, Zfand6, Vps29, Cept1, Icam1, Krcc1, Usp3, Pfdn5, Lyplal1,
St3gal6, Atp5pb, Mif, Acsl4, Sult1e1, Pdcd2, Psmb3, Rpl35a, Sdhd, Ehhadh, Adi1, Tnfsf12, Pxmp2, Ndufb8, Acadvl, Slco2b1, Fkbp11, Cmbl, Cops4, Rps20, Cstb, Use1, Bag3, Nedd8, Mrpl32,
Ugt2b15, Bkgd, Commd6, Gchfr, Smim26, Med21, Ppp4r3a, Ltap1, Echs1, Aox1, Nfe2l2, Aldh3a2, Cd14, Apoa2, Ifrd1, Fmc1, Cmc1, Slc8a2, Lamtor2, Pgcka1, Cdc50a, Mcee, Idi1, Akap4, Enpp3,
Gdi2, Dram2, LOC302085, Dcxr, Rps3a, Uba3, Tmem256, Prelid1, Rpl21, Stt3b, Sub1, Dnaja2, Akr7a3, Tmem150a, Psma6, Pold4, Ccz1, Cd63, Hspa8, Isca2, Mcrip2, Clpx, Adora3, Chchd3, Snrnp25,
Mrps33, Slc22a18, Rab5if, Mrps28, Ebpl, Rab11a, Nme2, Gstm1, Gsta3, Pbld1, Pgrmc1, Fabp7, Echdc2, Ugdh, Parp16, Rps11, Gc, Ei24, Fam162a, Tgoln2, Hsbp1, Cks1b, Psph, Osgin1, Hspb8, Kmo,
Rnf128, Hspa5, Brk1, Atp1b3, Hebp1, Tpsb2, Rps5, Tcp1, Rpl6, Hspe1, Fam111a, Ca3, Rpl23, Selenoh, Tprkb, Selenof, Rps19, Nr1h3, Rpl32, Fetub, Psmb4, Akr1d1, Mat1a, Timm10

Down-regulated or lower (275):
Ibsp, Lipc, Mrfap1, Ybx1, Selenop, Slc25a10, Depp1, Cfl1, Mogs, Lrp1, Cavin3, Shmt2, F5, Col4a1, Amfr, Etfb, Rarres2, Acaa1b, Acp2, Fasn, Pdia5, Atf3, Pyroxd2, Lsr, Csrp1,
Mpnd, Tnfrsf9, Ctsh, Sert1, Hmgn1, Ctdsp1, Cyp4f6, Cd74, Tst, Atp5mc3, Adipor2, Retsat, Papss2, Sumo3, Spp2, Pemt, Insig2, Eci3, Cox5a, Acsl1, Gbe1, Stard10, Mlycd, Cxcl12, Pgk1,
Phlda3, Gamt, Fbp1, Fads2, Dmgdh, Acly, Wbp2, Glul, Serpind1, Sc5d, Cyp7a1, Stac3, Acy1, Ethe1, Stat3, Hadh, Wbp1l, Ldha, Grn, Pck1, Cyp2c11, Slc25a30, Phb2, Ang, Eef1b2,
Ttn, Furin, Tagln2, C1qc, Akap17a, Tat, Hmga2, G6pc1, Secisbp2l, Vtn, C9, Sqor, Apoe, Slc22a7, Hsd17b2, Pgam1, Tmed9, C4bpb, Ftcd, Slc2a2, Ndufs7, Lhpp, Cideb, Abcc6, Nsdhl,
Mtarc1, C3, Arap1, Ip6k1, Pacc1, HSD3B, Mst1, Abcb11, Copz1, Sds, Spcs3, Baat, Crym, Psmd4, Azgp1, Klkb1, Abhd2, Slc25a3, Avpr1a, Aadat, Plaa, Sult1a1, Ammecr1l, Sparc, Plpp3,
Cdh17, Cfi, Adh1c, Pfkfb1, Serpina3n, Urah, Slc25a25, C1qa, Enpep, Agxt2, Haao, Oaf, RGD1565157, Ccl6, Acads, Mgat4b, Nit1, Cyp51, Serping1, Alad, Serpina3m, Samm50, Gjb1, Ldhal1, Cp,
Gnmt, Tspan31, Psmb7, Alas2, Gckr, Eef2, Apoa5, Egfr, Adhfe1, Prodh2, Pitpnb, Ccdc47, Ndufaf8, Smim14, Taldo1, Acadm, Lcat, Pkdcc, Gars1, Plg, RGD1561181, Acadl, Srd5a1, Pecr, Pmpca,
Fbxo9, Tuba1b, LOC100125365, Comt, C13h1orf115, Sdhb, Tmem176a, Lman1, Pigr, Cisd3, Hacl1, Xpo7, C1qb, Nherf1, Pdlim1, Mbl1, Fads1, Itih3, Lyve1, Rpl29, Trim5, Cyp1a2, Dgat2, Glod5, Enpp2,
Pon1, Fcna, Prph, Nme1, Tpt1, Vkorc1, Thtpa, Smad5, Smpd1, Pnp, Mgst1, Plbd2, Gys2, Rida, Apoa1, Immt, Raly, Phpt1, C1qbp, RGD1309362, Tsc22d1, Pts, Pmvk, Psmb9, Nrep,
Copb2, Cyp2c22, Napa, Bsg, Sptbn1, Cpt1a, Pkig, Myh9, Galnt11, Sult2a1, Tln1, Khk, Akr1a1, Ccdc80, Tubb4b, Gda, Wsb2, Pttg1ip, Calm2, Pon2, Akr1c14, Cpb2, LOC685548, Hsd17b6, Zfhx4,
Aspg, Diaph1, Araf, RGD1565889, Ppp2ca, Popdc2, Psme2, Afg3l2, Fgb, Fabp1, Tpcn1, Lrpprc, Hao2, Pklr, Stmn1, Adtrp, Pc, Ppa1, H1f0, Cdo1, Ifngr1, Urod, S100a9, Sod1, Macroh2a1
